Ex-Vivo Expansion Requires Coordination GSE110968 2
Homo sapiens, Enrichr library RNAseq Automatic GEO Signatures Human

Study: GSE110968
Set type: genes differentially expressed between conditions of a GEO RNA-seq study

Up-regulated or higher (250):
AASS, ABCA3, ABCB1, ABCB4, ABHD6, ACVR1C, ADAMTS7, ADGRA2, ADGRB2, ADGRB3, AFAP1L2, AJUBA, ALS2CL, AMIGO2, AMN, ANKRD6, APLP1, AR, ARHGEF10, ARHGEF25, ASAP2, ASPHD1, ASPNAT, ATP1A3, B3GNT9,
B4GALNT1, BATF3, BCL11B, BCL6B, BMERB1, BRSK2, C11orf96, C1orf115, C2CD4C, C3orf52, CACNA2D2, CACNB3, CARD10, CASTOR1, CAVIN1, CCDC136, CCDC184, CCDC74A, CCDC74B, CCM2L, CD40, CDC14B, CDC42EP1, CDH24, CDR2L,
CEP170B, CGN, CGREF1, CHRM4, CHST1, CKB, COL6A2, COPZ2, CORO6, CPNE7, CRABP1, CXCL12, CYP4F22, DIRAS1, DPYSL5, DUSP15, DUSP9, DYNC2H1, DZIP1, EBF4, EDA, EEF1A2, EFNB3, EHD3, ELAPOR2,
ENO2, ENPP5, EPB41L1, EPHA4, EPHB6, EPOP, ESAM, ETS1, ETV4, FAM131B, FAM184A, FAM43B, FGFR4, FKBP1B, FOXC1, FRMD6, FXYD6, FZD7, GABRQ, GALNT8, GFI1B, GFOD1, GLB1L2, GLDC, GNAZ,
GNG12, GPC3, GPC5, GPR161, GPR176, GPRASP1, GPRASP2, GPRC5B, GPRIN1, H2BC27P, HAPLN3, HES4, HLA-F, HPSE, HSPA2, IFI6, IGSF3, IL1B, ISL2, ITPKA, JAG2, JAKMIP2, KCNMA1, KIF1A, KIF5A,
KIF5C, KIFC3, KIRREL2, KISS1R, LAMB1, LANCL3, LGALSL, LRCH2, LRP4, LTBP1, LTK, LYNX1, MAGED4, MAGED4B, MAOA, MELTF, METRN, MFAP2, MFAP3L, MIR1199, MMP15, MMP16, MMP17, MT2A, NCAM1,
NES, NOTCH3, NPR1, NPTX2, NRTN, OGDHL, OLIG2, OTOF, P3H3, PAIP2B, PAQR5, PCBP4, PCP4L1, PCSK1N, PDGFRB, PDLIM4, PDZD4, PEG10, PEG3, PFN2, PHF21B, PHLDA2, PHLDB2, PKDCC, PKP2,
PLEKHA7, PLXNA1, PPIC, PRAME, PRRG1, PSD, PTPN5, PTPRF, PTPRU, PURG, RAB11FIP5, RAB3C, RAI14, RASGEF1A, REEP2, RHOC, RIMS3, RNF150, RTN4RL1, RYR1, SCAMP5, SCN3A, SCN5A, SCUBE1, SDC1,
SEMA4F, SEMA6B, SERINC2, SEZ6L2, SH3PXD2B, SHC2, SHROOM4, SLC22A17, SLC22A31, SLC25A27, SLC4A11, SLC8A3, SLITRK4, SNAP25, SNPH, SOX8, SPAG6, SRRM3, ST6GALNAC3, SV2A, SYP, SYT3, TAFA5, TAMALIN, TDRP,
TEAD4, THY1, TIMP1, TLE2, TM6SF1, TMCC3, TMEM26, TMEM54, TMEM86A, TMEM98, TNNT1, TPST1, TRIM10, TRIM46, TRIM9, TRNP1, TRPC1, TSPAN5, TUB, TUBA4A, ULBP1, UNC13B, WASF3, WHRN, ZNF560

Down-regulated or lower (250):
PIK3R5, P2RY8, METTL25, KCTD15, LTB, RGL4, MGAT3, TFR2, EIF3A, NLRX1, BRD2, HUS1, MYO1F, HAL, CTB-133G6.1, ACY3, ARMC5, DEAF1, APOC1, PRMT7, TMEM39B, NSMF, TRMT2B, TAF8, PLAC8,
MS4A6A, NHLRC4, COLGALT2, TMCO6, ZBTB1, ABHD14A-ACY1, STAT6, DENND6A, MARVELD1, BRD1, MYOF, ARSD, TIMELESS, TASL, RGS19, LSP1, VPS52, TMCO4, EPX, LANCL2, CD300LB, RABGGTA, CUL7, ITGB7, BDH1,
NPEPL1, PANK1, DIS3L, RXRA, RNF43, SFMBT1, JADE2, VPS36, PLB1, SMG9, CSF2RA, DDX59, S100Z, GBE1, MPZL3, PIWIL4, INTS15, JAML, PXK, S100A1, ING5, KAT2A, ATP6V1E2, DTX4, RNF19B,
IFI35, WDR81, MSL1, METTL8, BMX, PKLR, H6PD, TP53BP2, STAB1, IRF8, TTC7A, ZNF33A, CCR2, TNNI2, ASGR2, ME1, CYP20A1, MVD, PHF11, JADE1, BLNK, RASGRP2, MBD3, PISD, THBD,
PRELID3A, KCNE5, NME6, PRDM11, RCBTB2, VILL, TPK1, TTC41P, KDM2B, CD93, PLP2, FNBP1, LPAR6, ERMAP, PNMT, CTC-479C5.12, P2RY2, GTF2IRD2B, DHRSX, NSUN4, GPR35, CTD-2207O23.3, AP5S1, ENTR1, DUSP22,
PLEKHA8P1, MEPCE, NEUROG3, GRAMD4, PTPN2, LRG1, TANGO6, PARP10, SLC35H1, CXCR3, CGAS, SRSF4, MPO, AXIN1, C10orf105, ADI1, SERPINB8, SLC25A19, RNF125, SPRYD3, CRYBG1, TENT5A, TMEM220, WNT5B, OLFML3,
SPHK2, TGFBI, PLBD1, ADCK1, B3GNT7, EPC1, LRRC27, NOM1, TNFSF13, NLRC4, FAM178B, THOC6, BCL2L10, ARHGAP9, C3orf86P, DUS3L, ZNF837, TMEM238, ALDH16A1, ZBED5, B3GNT8, IL6R, SPNS3, MPEG1, TELO2,
SUV39H1, INTS7, PDE3B, C9orf43, IRF5, TADA2A, MYL4, DDX39B, TBC1D24, TESMIN, NAAA, RABEP2, GPR183, TAF6L, DES, ANKRD10, RNPEP, ZNF710, TFAP4, EPCAM, ZBTB3, IL27RA, ECPAS, DAPP1, MCM9,
NKG7, PTX4, MICALL1, CEACAM6, USE1, MDFIC, PHF19, FIZ1, PRG3, SLC19A1, LST1, PRRG2, UBASH3A, ACTR3C, LYZ, TARBP1, ARHGEF11, FUT4, RBM47, GPR146, RTL10, TXNRD2, MAD1L1, MTHFD1L, FBXW4,
ZNF33B, ZNF76, ELANE, HPS4, SLC2A9, IL13, PHETA2, LAIR1, ITPRIPL2, CNPY3, ITFG2, ATF5, CHD3, AGMAT, ABI3, LBHD1, SEMA3G, TNFRSF14, TIFAB, FGL2, GGA2, NLRP12, S100B, TGM5, IFT122
